BRD-K65148867_4-(tert-butyl)-N-(5-chloro-2-(1H-tetrazol-5-yl)phenyl)benzamide KUC107303N_PC3_24.0_h_10.0_um
Homo sapiens, Harmonizome dataset LINCS L1000 CMAP Signatures of Differentially Expressed Genes for Small Molecules

Set type: small molecule perturbation
Association: gene-small molecule associations by differential expression of gene following small molecule perturbation
Measurement: gene expression by L1000 assay

Increased expression (27):
- DDIT4 (DNA damage inducible transcript 4)
- IGFBP7 (insulin like growth factor binding protein 7)
- TFF3 (trefoil factor 3)
- CDKN1A (cyclin dependent kinase inhibitor 1A)
- IGFBP3 (insulin like growth factor binding protein 3)
- FST (follistatin)
- SLC7A11 (solute carrier family 7 member 11)
- CCNA1 (cyclin A1)
- WLS (Wnt ligand secretion mediator)
- 1060P11.3
- IL1B (interleukin 1 beta)
- RPL37A (ribosomal protein L37a)
- CCL4 (C-C motif chemokine ligand 4)
- HCAR3 (hydroxycarboxylic acid receptor 3)
- MMP12 (matrix metallopeptidase 12)
- NQO1 (NAD(P)H quinone dehydrogenase 1)
- SERPINB2 (serpin family B member 2)
- IL1R2 (interleukin 1 receptor type 2)
- WNT5A (Wnt family member 5A)
- EREG (epiregulin)
- MYB (MYB proto-oncogene, transcription factor)
- TOX3 (TOX high mobility group box family member 3)
- TIPARP (TCDD inducible poly(ADP-ribose) polymerase)
- PI3 (peptidase inhibitor 3)
- SFN (stratifin)
- CXCL8 (C-X-C motif chemokine ligand 8)
- COL4A5 (collagen type IV alpha 5 chain)

Decreased expression (6):
FLRT3, GUCY1A1, NEFL, RGS2, TFPI2, TIMM8B
